Organism: Homo sapiens
Source: Harmonizome dataset Carcinogenome Chemical Perturbation Carcinogenicity Signatures
Set type: small molecule perturbation
Association: gene-small molecule perturbation associations by differential expression of gene following small molecule perturbation
Measurement: gene expression by L1000 assay

Increased expression (18):
GATA3, NUDT9, NOTCH1, CHN1, NR1H2, POLE2, GPATCH8, CYCS, GARRE1, DDX42, SYNE2, DYRK3, EFEMP1, HLA-DRB4, EVL, MMAB, ST6GALNAC2, TIAM1

Decreased expression (35):
- CCDC86 (coiled-coil domain containing 86)
- SLC35F2 (solute carrier family 35 member F2)
- NGRN (neugrin, neurite outgrowth associated)
- DNAJA3 (DnaJ heat shock protein family (Hsp40) member A3)
- CCNB1 (cyclin B1)
- THAP11 (THAP domain containing 11)
- TRIB3 (tribbles pseudokinase 3)
- ISOC1 (isochorismatase domain containing 1)
- KDM3A (lysine demethylase 3A)
- LDHD (lactate dehydrogenase D)
- SOAT2 (sterol O-acyltransferase 2)
- MAP7 (microtubule associated protein 7)
- SLC7A5 (solute carrier family 7 member 5)
- ADI1 (acireductone dioxygenase 1)
- IARS2 (isoleucyl-tRNA synthetase 2, mitochondrial)
- PECR (peroxisomal trans-2-enoyl-CoA reductase)
- PRPF4 (pre-mRNA splicing tri-snRNP complex factor PRPF4)
- PLK1 (polo like kinase 1)
- WASHC4 (WASH complex subunit 4)
- MAPK13 (mitogen-activated protein kinase 13)
- HMGCS1 (3-hydroxy-3-methylglutaryl-CoA synthase 1)
- VDAC1 (voltage dependent anion channel 1)
- ITGB1BP1 (integrin subunit beta 1 binding protein 1)
- RGS2 (regulator of G protein signaling 2)
- UBE3C (ubiquitin protein ligase E3C)
- MAP4K4 (mitogen-activated protein kinase kinase kinase kinase 4)
- SIGLEC15 (sialic acid binding Ig like lectin 15)
- CAPN1 (calpain 1)
- MPC2 (mitochondrial pyruvate carrier 2)
- OXA1L (OXA1L mitochondrial inner membrane insertase)
- XPO7 (exportin 7)
- ATP6V1D (ATPase H+ transporting V1 subunit D)
- GDF15 (growth differentiation factor 15)
- YME1L1 (YME1 like 1 ATPase)
- PRPF19 (pre-mRNA processing factor 19)

Set: CRCGN012_HEPG2_24H:G11
2-[(1,1,2,2-tetrachloroethyl)sulfanyl]-3a,4,7,7a-tetrahydro-1h-isoindole-1,3(2h)-dione 2.51 um perturbation at 24 h in HEPG2 (Carcinogenome)
